CPC006 EFO27 6H-piplartine-10.0
Homo sapiens, Enrichr library LINCS L1000 Chem Pert

Set type: genes differentially expressed after treatment with a drug or compound
Resource: https://clue.io/

Up-regulated or higher (116):
FGF14 ITGB4 KCNK15 CCDC59 FBXO9 PRNP CD40 ACTB ZNF586 ADRA1A NFIB C11orf71 APMAP NABP2 IFI44L MYCBP CRIPT DKFZP434A062 CYP51A1 HAX1 HLA-DRA DICER1 CD44 NR0B1 KDM4A
ITGA10 MSX1 PRUNE1 PRPSAP2 IGHM CACNB2 MEIS3P1 CCL25 REEP4 HUS1 APOE HUNK AURKA CLOCK FZD9 EI24 ANK1 SNX3 BAP1 APOOL RETREG2 EAF2 OPRM1 WASHC4 IRS4
ZWILCH TGFB2 CCND2 ATP6V0A2 GOLGB1 TAF4 CDC45 LHX1 MAP2K2 NCR3 PRCP LAP3 NREP RREB1 MNAT1 VWA7 DYRK1B DSN1 ACOX3 HSPH1 ODR4 KDM4C IL22RA1 CNOT6 AMPH
APBB2 NPTX1 AKAP8L PHGDH UBE2C TMX1 RPA1 RBFOX1 NR0B2 P4HA2 PRDM16 C2orf68 DOCK6 NPTN BMAL1 DTNA EXTL1 CLCNKB ATP6V0A1 TOR1AIP1 CNOT3 ITGB3 CDC14B GJB3 POLD4
C5 PTK2B NPHP4 HBB HSP90B1 EP400 ADGRE5 KLK13 FRMPD1 NBR1 ADH5 TMT1A KATNA1 HAVCR1 SQOR NPEPL1

Down-regulated or lower (69):
ARID5B, BNIP1, HTR3A, FKBP4, LPGAT1, CPNE6, COX5A, KDSR, MTERF3, HAND2, DCAF8, CELF2, STAT3, ADRB3, ATP9A, KCNK7, ATRX, JMJD6, BHLHE40, ALOX5AP, DAXX, VAV3, BRCA2, EHD1, SESN1,
CREBBP, RTN2, ASGR2, ERN1, HSD17B12, ATXN10, CHIC2, CNDP2, CEBPB, ARL1, ARID3B, DDX3X, ACHE, CRYZ, CENPM, AQP1, MVB12B, FXYD7, EGFR, DKC1, AGK, ZYX, PPP6R1, ZNF821, HNRNPH2,
TMEM267, FOXF1, FZD7, CLDN7, BCAT2, ZZEF1, PAX8, RAP1GAP, HS6ST1, ZSCAN12, CDC25B, ZSCAN16, ZNF83, CRBN, EIF1AX, DPP3, MAPKAPK2, CAPG, FDFT1
